CPC019 PC3 24H-BRD-K82594686-10.0
Homo sapiens, Enrichr library LINCS L1000 Chem Pert

Set type: genes differentially expressed after treatment with a drug or compound
Resource: https://clue.io/

Up-regulated or higher (18):
WNT7A, IFI44L, TM4SF1, AURKA, RFPL2, IGF1R, ASAH1, WSB2, HESX1, NRP2, NARS1, EDA2R, ESR1, KRIT1, IPO9, RPL18, BLOC1S1, XK

Down-regulated or lower (13):
- ACOX1 (acyl-CoA oxidase 1)
- ALDOA (aldolase, fructose-bisphosphate A)
- ATXN2L (ataxin 2 like)
- CA14 (carbonic anhydrase 14)
- CLEC1B (C-type lectin domain family 1 member B)
- ELN (elastin)
- KEAP1 (kelch like ECH associated protein 1)
- NRIP1 (nuclear receptor interacting protein 1)
- RBPJ (recombination signal binding protein for immunoglobulin kappa J region)
- RPAIN (RPA interacting protein)
- SNAPC5 (small nuclear RNA activating complex polypeptide 5)
- TDRD3 (tudor domain containing 3)
- TNFSF18 (TNF superfamily member 18)
